Organism: Homo sapiens
Source: Harmonizome dataset LINCS L1000 CMAP CRISPR Knockout Consensus Signatures
Set type: gene perturbation
Association: gene-gene associations by differential expression of gene A following perturbation of gene B
Measurement: gene expression by L1000 assay

Increased expression (249):
CXCL14, ITGA6, HSPB1, FCGBP, PODXL, ADAMDEC1, SCD5, CLTB, MECOM, PTCH1, LGALS4, GNAS, TFPI, SPINK1, MAB21L2, SLC26A3, KRT20, CA12, EMX2, ATF3, AQP3, PTGER4, CEACAM5, FABP1, AKR1B10,
MMP12, LAMC1, NRN1, HSD11B2, ADM, DAXX, NEDD9, CHI3L1, TNFSF10, ADAMTS1, DNAJA3, MVP, ITM2A, LAMB1, FAM162A, PDGFA, PFKL, UBE3C, NUPR1, TSPAN8, CCNG1, AOC1, S100P, SPINK4, DSP,
PLTP, EIF2S3, EIF5A, MUC2, DYNLL1, CHPT1, SERPINB5, DDR2, JCHAIN, PERP, CLDN8, KIF20A, ACTB, HLA-DOB, HLA-B, SPRY4, ADD3, ASS1, SAT1, GPA33, UXT, SOD2, BAMBI, RBM34, TSPAN13,
CA2, GATA6, AKT1, FZD6, CXCL3, PTPRK, OPHN1, ST6GALNAC2, LY6E, ACSL5, CSF2RB, SOX11, CDH17, IL2RG, COL3A1, SLC1A5, TFRC, RCAN1, HSD17B2, DMD, IMPA2, UBE2S, FZD7, SATB2, EFEMP1,
ZG16, POSTN, GABRP, KANK1, PHYH, MDFIC, SRPX, GPX2, CASP7, MTUS1, RAB21, CITED1, H1-10, P3H2, SLC39A14, TMPRSS2, CHST2, PLCE1, GALNT11, ADGRG1, MMP9, FOXD1, BAG1, SMAGP, TRIM16,
PROM1, PIP5K1B, CD320, MEP1A, SRGN, MUC13, NIBAN1, EDN3, CANT1, NDUFV1, AGAP1, CERS6, EHBP1, TINAGL1, TMT1A, CAPN15, CLDN4, SULT1C2, GJA1, CEACAM7, SLC25A6, FJX1, DDAH2, FAM171A1, OSBPL3,
GANAB, RNF114, SDC4, TLE5, SOSTDC1, CHMP7, PITX3, ITPR3, PRKCSH, GSDMB, LHFPL2, NPM1, NOSIP, TXN, TMEM158, F2RL1, AHCYL2, ATP1A1, CREG1, REXO2, CALML5, ZMAT3, PPBP, MGAT4B, FSD1,
JAG2, TWF2, GPATCH8, CA4, HMGCS2, HOMER1, BFAR, KCTD12, HAND2-AS1, ECI2, CLINT1, CTSH, SYNE2, RAB11FIP2, KRT10, PABPC4, SLC26A2, RFX5, HK2, NELL2, PI3, CHAC1, FXYD3, CMPK1, IGFBP6,
TRIM28, TLE2, LRRC31, SDF4, ASAP2, CCNB1, PCK1, DNASE2, CD59, GREM2, CAMLG, MAPKAPK2, YTHDF1, ADAMTS5, F2R, UQCRC2, EYA2, CARMIL1, TRMT2B, ITPRID2, COX5A, EIF4B, SEMA3G, C3, KIF13B,
RNF128, SH3YL1, SPRY1, PPP1R15A, BMERB1, GNG12, KRT1, ARID4B, LBH, RND3, KIF3B, LAMA4, TBX2, EFNA5, RTF1, MYC, GOLGA4, EPS8, NMT2, PTGES, PLA2G10, LAD1, CHMP2A, DUOX2

Decreased expression (250):
CPE, ADO, DLK1, MPO, CAST, MSMB, ID2, PCP4, DHRS2, XIC, RGCC, LTF, EGR2, ARHGAP29, NEFH, CILP, CRIP1, PBX3, CEP15, RFC5, TARP, ITGAM, PEG10, AZU1, MYO5C,
EREG, MICAL2, SPON1, CCL4, TBX3, EVI2A, CD40, BGN, PFN2, NPTX2, ZBED2, MRPL57, KRT18, PSRC1, CD9, BEX1, FOSL2, SGCB, CD52, RHOB, CTSG, G0S2, PEG3, SLC16A6, MLPH,
TREM1, NR4A2, SLC18A1, CFD, HCRT, HOXB2, SNX7, ELANE, UPP1, ARMCX1, QPCT, CRABP2, FHL1, VAV3, ZMYM2, DACH1, MYH10, QDPR, IL1RN, TRIB3, NCAM1, GOLT1B, DKK3, INTS6, MAPK1,
METRN, ZWINT, HSBP1, MB, CCDC6, THBS2, HIC2, CRISP3, ATP6V0D1, ASRGL1, LDB3, FKBP1B, CLDN10, HMGB1, PIK3CD, SPEN, ERBB4, GASK1B, CLEC11A, LYST, H2BC12, MTMR2, NREP, SC5D, CREB1,
MS4A1, ACTA1, DNAJB4, SNX11, RBKS, CLGN, DYNC1LI2, TTN, DEFA4, MMP2, ARNT2, HLA-DQA1, TPPP3, SIRPA, ABAT, SMARCA1, WASHC4, ATF7IP, HNMT, MTF2, GREB1, PIP4K2A, TLR4, TACSTD2, RAD51C,
ZNF117, ECM1, PEA15, TRIM13, FEZ1, VTCN1, CCL17, ACTR2, TAGLN, PHLDA1, ZNF22, FRY, GNG4, LDOC1, CROCCP2, MARCHF6, COL11A1, DNAJC12, CHGB, FBP1, GATM, FTO, MNDA, MAL, ARMCX2,
THBS4, RAI2, NFATC3, VCAN, SIK3, IRAG2, MAP3K1, S100A2, SNAP25, PLAU, CP, IRS1, NIT1, H2AX, NBL1, RARRES2, TRAM1, CPA3, SORL1, SLC15A2, SPART, RYBP, HMGCS1, DDAH1, TRMT5,
TNNC2, GPM6B, ASPN, EPAS1, HOMER3, DNAJC3, ETS1, CREM, IFNG, HSPB8, GINS2, REEP5, HOMER2, PRPF4, ADIPOR2, CX3CR1, HAL, BEX4, PDE4B, CNTN1, ATP8A1, PPP3CA, F5, GCA, ITGB1BP1,
RNASE2, SORT1, FGR, RASSF2, MYL1, CRISPLD2, TXNDC9, GALNT14, SCGB1D2, UBR4, ELMO1, GAS7, ALOX5, NR2C1, KLK11, DHCR24, IRF9, HYOU1, ESRP2, TUBA1A, PGGHG, PLP1, RANBP1, RBL2, FRS2,
MID1IP1, CORO1C, SAP30, KLHL2, LMCD1, PTBP2, GUCY2C, DAZAP2, ZNF395, ZNF93, USP46, HSPH1, SPRR3, MS4A3, FRMD4B, SETD6, NSL1, ETNPPL, SULF1, REC8, CCN3, S100A12, CD83, DERA, SLC22A4

Gene list: NAE1
NEDD8 activating enzyme E1 subunit 1. The protein encoded by this gene binds to the beta-amyloid precursor protein. Beta-amyloid precursor protein is a cell surface protein with signal-transducing properties, and it is thought to play a role in the pathogenesis of Alzheimer's disease. In addition, the encoded protein can form a heterodimer with UBE1C and bind and activate NEDD8, a ubiquitin-like protein. This protein is required for cell cycle progression through the S/M checkpoint. Three transcript variants encoding different isoforms have been found for this gene. [provided by RefSeq, Jul 2008] (NCBI Entrez Gene Database, 8883)
Link: https://ncbi.nlm.nih.gov/gene/8883
